# SMAD1

Organism: Homo sapiens
Source: Harmonizome dataset CM4AI KOLF21J CRISPRi Gene Perturbation Atlas
Set type: gene perturbation
Association: gene-gene perturbation associations by differential expression of gene A following perturbation of gene B
Measurement: gene expression by RNA-seq

SMAD family member 1. The protein encoded by this gene belongs to the SMAD, a family of proteins similar to the gene products of the Drosophila gene 'mothers against decapentaplegic' (Mad) and the C. elegans gene Sma. SMAD proteins are signal transducers and transcriptional modulators that mediate multiple signaling pathways. This protein mediates the signals of the bone morphogenetic proteins (BMPs), which are involved in a range of biological activities including cell growth, apoptosis, morphogenesis, development and immune responses. In response to BMP ligands, this protein can be phosphorylated and activated by the BMP receptor kinase. The phosphorylated form of this protein forms a complex with SMAD4, which is important for its function in the transcription regulation. This protein is a target for SMAD-specific E3 ubiquitin ligases, such as SMURF1 and SMURF2, and undergoes ubiquitination and proteasome-mediated degradation. Alternatively spliced transcript variants encoding the same protein have been observed. [provided by RefSeq, Jul 2008] (NCBI Entrez Gene Database, 4086)

Increased expression (254):
LTB4R2, LGALS14, SCGN, MAGIX, NPPB, SLC2A9, CCDC158, MOV10L1, MYPN, NRROS, AMN, ASIC4, NRAP, PTCRA, IL11, TMEM82, LMAN1L, RGS13, GRK7, DUSP26, F10, TENT5C, LOC122539214, OTOF, CFAP299,
ABCC9, TOMM20L, SLC46A2, LRRC56, GFRA3, OR2A42, TRIM15, BTK, HTR6, DNAJC5G, IZUMO3, PROKR1, WDR87, KCNJ4, PDE7B, ARHGAP36, SPAG6, CCDC38, ADAT3, NPIPA3, MISP, MPL, TMC2, AIPL1, CSNK2A3,
NEUROG2, DLX4, KCNE4, RSPO1, SSTR5, TNFSF13, ABCG4, MYCT1, ARHGEF15, SPRR1B, GMFG, TNS4, PRDM1, HRH4, PRR20G, SLC2A7, APOBEC3H, MYZAP, FOXC1, WNT16, FCMR, F5, SLC22A8, C6, SPI1,
MGAT4D, CXCL13, KIF1C-AS1, IFT70A, CIMAP1D, SMIM45, MAJIN, GARIN6, MSANTD5, CCDC198, GBP4, C7, SASH3, DMP1, PTPRH, CAPN14, COX7A1, CD300LG, DPF3, FAM153A, NRN1, NTRK1, ARL5C, TUBA3D, MAGEB2,
SBSN, SLC9A3, MYH13, TPTE, TLR7, TACSTD2, CATSPERD, ANXA13, OLAH, CFHR1, SPAG8, CGB1, PRND, MAB21L2, PDCD1, ZMYND10, ABCG8, PCDHA5, KCNC2, CABP5, GBX2, WDR72, MAEL, CARD6, STMND1,
ETV3L, ENDOD1, NTN5, DMRT1, TBC1D26, PRPH, LRRK2, ODF1, DUOX2, KLF1, TBC1D10C, SERINC4, CD53, TREH, CD247, DGCR6, C2CD4B, THBD, CLEC18C, SERPINA5, EFCC1, WNT7A, TMEM139, POU4F1, CLRN1,
DAND5, GLTPD2, CLEC18B, PADI6, SLC17A6, IBSP, OXER1, CACNG3, GOLGA8N, SPINT4, HIGD2B, VMO1, MMRN1, SLC36A2, VPREB3, LHX5, LRRC24, IFI35, CHRM1, CDH17, RNF222, LRRC74B, IRX5, IRX1, GRAP2,
CLCF1, PTPN7, SLC34A1, CRTAM, SMPD3, DCST2, CNTN2, NPY, POU6F1, MDH1, UBE2S, KIF7, C12orf75, ZNF346, PRXL2C, DNASE2, FRMPD4, ARHGAP44, TAF1B, ZNF25, MAP1LC3C, KCNH4, VWF, KCTD21, PITX3,
SPOCK3, RADIL, SEC63, ANKRD23, SULT4A1, PTPN22, MMP3, SMIM18, ZNF280C, AMZ1, RUBCN, TBXA2R, NCCRP1, PIP5KL1, ATG4D, NPNT, CHST2, LDLR, TBCD, FNBP4, CLDN4, ATF6B, TMEM145, RSPH14, TRAPPC8,
CD4, FGD6, LLGL2, RBMS3, SETD1B, CYB5R2, RNF215, VEZF1, PAICS, ATP6V0E1, ERCC2, CLCN3, KHNYN, INPP5F, TBC1D4, FAHD2A, FAM169A, ZNF821, RAC3, SEPTIN5, LDOC1, ZNF484, TUBA4A, UPP1, SPATA17,
LRRN1, CFAP418, CFL2, DYNC1LI1

Decreased expression (145):
CFAP73, SPATA18, RELN, GCKR, WDR5B, KCNIP3, HSD17B2, CD52, ZNF804A, ADAMTS18, C16orf54, IL17D, C17orf78, ANGPTL4, NOS2, ZP3, SUSD2, NME8, TULP1, DEFB131B, TRIR, TMOD4, SIM1, IGSF10, TMPRSS5,
CDH26, OVOL1, CX3CL1, POMC, LOC390937, SPINK1, ITIH5, B3GNT5, HACL1, CACNA1D, BICRA, RHBDF1, FDFT1, RFT1, PTPN14, TRIM59, APC2, MSR1, SNAP25, DACT3, APCDD1, H2AC4, PSTK, PRRG4, HMGB1,
RPS27L, DAD1, ANKRD49, ZNF892, TRMT6, HIGD1A, PTMA, EIF5, RNF138, PNPLA5, RNF212B, PNCK, RPLP1, SCN1B, REM2, FERMT3, PCP4L1, STUB1, NICN1, GPA33, MAPKAPK3, USP10, EGLN3, SLC20A1, PHKG1,
ANAPC1, INTS12, KDM3A, IL1RAPL2, EFNA3, NSA2, MST1R, RPL30, C7orf78, CERS3, ZNF345, IRS1, SMARCAD1, ADGRE5, INMT, CRTAC1, KCTD11, LTC4S, SMIM24, LAMTOR2, SET, MSN, PPP1R3F, CDC40, PPIA,
ARHGAP19, SUPT16H, ACTB, TMEM150C, SRSF1, NDUFA7, CDH18, TMEM108, ARHGDIA, SERPINB9, GPR108, RPS18, EID1, CADPS, SOX4, BAMBI, RABGGTB, HNRNPU, SLC25A39, VPS9D1, CFAP77, MAP2K7, ARF1, H4C6, RPS24,
RPL6, SPATA6L, IFITM3, ATOSB, POU6F2, CES2, SYVN1, ALG3, YAE1, ID1, NUCLEOLIN, RPL27, SKIDA1, CADM3, SMAD1, IMPDH2, SEC24C, CCDC71, ARHGAP32, FBXO46
